# BRD-A18579359_wiskostatin_PC3_24.0_h_10.0_um

Organism: Homo sapiens
Source: Harmonizome dataset LINCS L1000 CMAP Signatures of Differentially Expressed Genes for Small Molecules
Set type: small molecule perturbation
Association: gene-small molecule associations by differential expression of gene following small molecule perturbation
Measurement: gene expression by L1000 assay

Increased expression (14):
CEMIP CRABP2 HMGCS1 IDI1 INHBA INSIG1 LPIN1 MSMO1 PDE2A PEG10 RGS2 SPOCK1 SQLE SQSTM1

Decreased expression (2):
CENPE, RRP12
